# CRCGN016_MCF10A.TP53.M_24H:P14

Organism: Homo sapiens
Source: Harmonizome dataset Carcinogenome Chemical Perturbation Carcinogenicity Signatures
Set type: small molecule perturbation
Association: gene-small molecule perturbation associations by differential expression of gene following small molecule perturbation
Measurement: gene expression by L1000 assay

5-nitro-o-anisidine 33.03 um perturbation at 24 h in MCF10A.TP53.M (Carcinogenome)

Increased expression (1000):
SNAP25, DCUN1D4, RSF1, GABRG2, ELAVL2, ADCYAP1R1, EDDM3B, IKBKE, INPP4A, TLR6, EFR3B, CACNG2, PRDM5, KCNA10, WDR4, PCDHB13, PTGIR, EDIL3, PLEKHG5, KRTAP2-3, KRT34, APBA1, PCDHB12, KCNJ6, NEURL1,
BCL2L14, CEBPD, ANKRD34C, WNT3, SOX5, PROP1, GPR132, DDX51, CEACAM4, USP5, RPH3A, CCDC30, NPY4R2, CIAO3, CCR3, GTF2IRD2B, DNAAF3, MATN4, RASSF9, SLC24A4, SPATA31A3, TAS2R4, PRRG3, SLC9A3, ADAMTS6,
NYX, KLHL29, COLQ, KLF15, AP3B2, AIRE, S1PR2, NTM, CNRIP1, KCNH4, FBXO22, GPX5, SLC6A11, ACAN, OPCML, SPINT4, ADAM7, GATA3, TNP1, TRAIP, SV2B, APBB1IP, SIGLEC9, GNAT3, DDX4,
GNG13, ADAMTSL4, MGAT4C, ACSL6, EMSY, GLRA2, ANKH, CNGA1, KCNQ4, OR7A17, ATP1A3, MCF2, CAB39L, PCDHGA1, PIWIL2, NEUROG1, KRT35, CCL1, CHRM4, CCL27, PARD6B, PCDHGA10, CBL, HEYL, ZFR2,
ZNF35, PCDHB6, NEUROD2, AGTR2, GPALPP1, PRH1-TAS2R14, PLSCR2, TSPO2, HTR1F, GABRA1, ADGRB1, CYLC2, CEP41, RBMY1J, SYN1, MYO1A, TPSD1, ADAM21, FN3K, SLC30A10, OR1A2, NRXN1, GUCA1B, TMOD2, CASP2,
KCNJ10, CHRNG, IRS4, GEMIN7, CD40LG, AANAT, APOBR, CCDC177, STMN3, SEMA7A, PDE6A, SYNGR4, LGALS13, GNAT2, KCNG2, ZNF124, LGALS12, KCNJ9, KISS1, GABRA6, APOL5, MYH4, TRHR, GRM5, INSL6,
MROH7, KCNB2, SNAP91, OR2J3, PTCRA, PRKCE, TCP10L, ADGRE3, SLC18A1, TULP2, FRMD1, UBQLN3, CADM1, SSTR1, TLR4, BRS3, GUCY2C, SLC1A4, UNKL, PCDHGA3, IKZF4, CEP72, HTR1B, MGAM2, LILRA1,
CRISP1, CRYBB3, GJA3, LGALS14, SIGLEC6, LY6G5C, LOC105379278, AGPAT3, MMP2, CMKLR1, MCPH1, TRPV5, PHF24, OR1E2, JRKL, KRT33B, KIAA1614, GDAP2, POM121, HOXB8, NPBWR2, EYA3, PCDHB8, PIK3R5, RGS7,
OR10H3, GRK1, GCNT4, LINC02210-CRHR1, KRT37, MTNR1B, ZPBP, KCNA5, KRTAP1-1, USP20, GSTCD, OPN1SW, CENPO, STAT2, ASCL3, COL9A1, PPP1R17, RBFOX1, MPIG6B, MAGEA9B, SSX3, SHCBP1L, CATSPERG, OPRL1, ODAD2,
TRPV4, SYTL3, GABRQ, TAS2R16, ZNF223, AIPL1, AGL, DNASE1, IFT54, CDH20, OVOL1, SYT1, MTNR1A, GPR45, TDRKH, CRYBA4, ZBTB7B, TSSK1B, FGF12, SYCP1, IL13, LOC124900193, OVOL3, IREB2, CACNA1B,
ADAM18, EDDM3A, SCN1A, ERN1, LOC100996750, FGFR4, FAM110B, RASGRF1, TET3, NMBR, ADAM30, MATN1, FBXO24, TSBP1, RAPGEF1, TMA16, ADGRE5, CHRM2, HERC3, ACTL7B, GNB3, ABI3BP, MYO3A, KRT86, NPVF,
RAB40C, KRT33A, SHH, TAS2R13, RIMS1, MS4A5, TFR2, TAF6L, ZBTB6, RSPH6A, LFNG, OR1G1, ZKSCAN7, CLDN16, ANTXR1, TCEANC2, GABBR2, KANSL3, RIC3, ZNF816, NANOS2, SPMAP2, GCM1, GPR173, SLC25A31,
AKAP4, VPS50, TMLHE, ASGR2, OSBPL7, TRPM6, GHRHR, TUBA8, DGKG, HAVCR1, CXCR1, XRCC3, HNF4G, LILRA6, ADAM29, MSI1, APOBEC3F, KIF5C, CRHR2, PCDHB3, EHMT1, MTM1, BRINP3, CETN1, PRDM8,
TRPC5, CCDC82, KCNC1, VPS33A, KCNAB3, TOM1L2, GALNT8, ZNF780B, SOX21, GRAP2, RAD52, LRCH1, ADAM20, CLNS1A, CBLN1, KDM5A, TRIM10, GRM1, SEMA6D, CTNNA2, KRT31, GFRA4, HCN4, HMHB1, KCTD5,
GJA8, NHLH1, TMEM151B, CST8, GPR75, HS3ST3B1, ONECUT1, WNT11, DRC11, ZNF136, SPTA1, ZNF343, MYT1L, RGSL1, EMC10, SLC6A5, CNTN6, TRPM3, CTSO, SLC6A1, GRIN2A, LHX3, NEU3, SCGN, OR3A1,
FPGT-TNNI3K, IL37, MTSS2, OR1E1, SUV39H2, PRM2, KRTAP1-3, ADPRH, LDHAL6B, GABRB2, ANKRD7, OR1F1, GJA5, CTNND2, TGFB3, MED31, SLC13A4, OR10H1, VAMP1, SCN10A, GNG3, CYSLTR2, PROS1, CT55, INO80D,
MPPED1, CNTN5, NKX6-1, NTF3, TEDC2, ZNF257, ZNF324B, COMP, COL11A1, SMG9, NLGN4Y, EPB41L5, HYDIN, KIF3A, PTGDR2, BFSP2, SCRG1, LOC107987479, GP6, ADCY10, SHC3, KLF8, ITIH1, GOLGA6B, NTN1,
CHRNA3, ACSBG2, CRB1, SNCB, POM121L2, MAP3K7CL, COQ8B, DEFB126, HIC1, TMEM143, FGF22, GRM2, OR52A1, RRH, ATXN3L, CHRNB4, DTNB, TRIM46, GPR25, OR10H2, POSTN, PSPN, FBXO41, PDE7B, OMP,
PMFBP1, CHRM5, TREML2, PCDHB1, PHAF1, CTNNA3, KNL1, CABP5, SLC6A9, POU3F3, TLR8, OR3A2, BMP8B, FAM153A, CCDC92, FOXP3, HTR2A, SLC5A7, CALY, ADAM22, KIAA1549L, GMIP, IFNW1, MBNL3, HDGFL3,
RRS1, FCGR3B, ZNF225, ZNF365, LMX1B, ABHD6, GRIK3, SLC14A2, SCN8A, ATF7, SLC2A2, CARD14, ACTR8, ATP10A, ABCG4, ESR2, WRNIP1, SPTBN5, TACR3, PEX5L, FAM90A1, VCY1B, TREH, POU3F4, NCDN,
TSPY2, PRSS50, HID1, P2RY14, SLC66A3, MAGEC3, CIBAR1, TEC, MEGF9, LMO7, CATSPERB, CCKAR, CDON, FSTL4, OR3A3, TAS2R3, PCDHGC3, SCN3B, ACTL7A, CYP2W1, CA7, CCIN, ITGAX, KCND2, TP53AIP1,
ZNF157, EDC3, HROB, NEO1, CHRNB3, PDHA2, SP4, PODNL1, ZNF471, CASS4, OR5I1, PDZD7, ZSCAN16, DIAPH3, NTRK3, SEMA3E, GJD2, TAAR2, ATP8A2, B3GAT1, HRH4, GRIK4, HSD17B3, HLCS, FUT5,
E4F1, NOVA2, SLC8A2, MAP3K19, STON1-GTF2A1L, NIPSNAP3B, OR51E2, NAP1L2, PAX1, SOCS5, VHL, WDR62, OAZ3, GAST, PIBF1, PDE11A, FGD2, HIVEP3, PRDM16, MFAP3L, CAMK1G, FRK, ASB4, MAGIX, IKZF3,
RHD, EXTL1, P2RY6, AKAP3, PTGS2, USH2A, TPH1, OCM2, CEND1, KCNK2, MAP3K20, JPH2, MRLN, CCDC70, B3GALT5, IQSEC3, CPNE6, ADAMTS7, OR7A10, TG, ELSPBP1, CCL16, CD1B, PRDM9, PLAAT1,
ATP6V1G2, PAX7, SMIM8, ZNF235, CDX4, FSCN3, NAA11, MYH15, ZNF280B, MMP24, BCL2L10, MFAP5, CCR6, ROS1, CSNK1G1, MMP27, WDR25, ANKS1B, NTN3, NCR2, FGFR2, NAP1L3, CASP5, PCDHGA8, OR2B2,
CFHR3, GPR3, LAGE3, ODF1, RAD51D, IHH, SLC22A13, THRB, XCR1, ZNF780A, DCHS2, TSSK2, KREMEN2, TREX2, EEF1AKMT4-ECE2, INSRR, CCN4, GCM2, CA10, RASSF8, A4GNT, SH3PXD2A, SPATA17, GRM6, SPIDR,
FGF20, ZNF221, MEPE, PPEF2, SELPLG, GRID2, SLC4A5, GSTT4, KCNJ5, ST8SIA3, POU2F3, PSORS1C2, BRDT, BBS7, ZER1, NOL10, ZNF154, OR2F2, TTBK2, SLAMF1, GATA1, HCRTR1, OLIG2, NCOA2, GPR68,
MTMR10, GSG1, ADGRB3, RNLS, AGBL3, RAB40A, TLR7, ZIM2, CEACAM21, LCT, COL11A2, AGR2, PFKL, SPATA31C1, GALR3, MYH13, ANKRD37, CHD6, OR1A1, PRKAR1B, NPHP1, BSN, DBF4B, GPRC5D, KCNA1,
ADORA3, RND2, OR2J2, UNC5C, DRD2, ACOXL, NRXN3, KLHL9, OR10J1, OR1D4, CNNM1, ATP8B2, PSG2, CIITA, CFAP74, OXCT2, STAT4, SLC8A1, FAM204A, CSPG4, ABCA4, CARTPT, TCP11, EDA2R, MAPK8IP1,
PPIL2, PSORS1C1, CD226, TBR1, OGFOD2, SLC6A7, SLC17A4, SLC4A8, ZNF141, PARP11, DGKI, PAPOLG, LMO1, GDAP1, ZKSCAN8, SLC37A4, DNAJC22, MORC1, PSG5, SHOX, PRKCG, FSCN2, CD180, SIGLEC8, FOXN1,
GFRA2, GUCA2B, RNASEH2B, PLEKHA8, SEMA3D, DLX6, TTC21B, UNC93A, CD1E, GRIN2B, NEDD4, TNR, ZNF589, PSG6, NDUFAF7, CCL2, LRIT1, CPLANE1, RNF32, WDR91, KCNK12, COL19A1, ZBTB33, TAS2R8, UTS2,
PRAMEF26, N4BP2L1, TESMIN, ASCL2, ST7L, SCN9A, GREB1L, TESK2, MC5R, OBSCN, GRAPL, PRMT8, PRLR, THAP12, SLC17A2, RPAP2, FAM246A, ATF7IP2, BTBD8, BPY2B, GNGT2, FFAR2, MCF2L2, DNAJC17, MAPK4,
NEUROD4, DTX3, HIP1, GLRA1, ZBTB7C, FAM135A, INA, DLGAP1, TSHR, AAMDC, BMP10, SORCS3, AFF2, SEC22B, IGSF1, PCDHGA11, JAK2, EPPIN, TEX12, ATP10D, PDYN, KCNV2, MAP7, DCAF1, FASLG,
LOC124906741, PTTG2, FSHR, GALK1, GRTP1, PLA2R1, DRD4, IFNA5, TAS2R7, SCN2A, STMN2, PSG3, LCOR, CTAGE1, SPAM1, CRYGA, DOK1, STRN3, NGB, SERPIND1, SERPINC1, CXCR3, TLX3, CAMKMT, HMG20A,
CHRNE, ZIC4, OR2S2, ST3GAL5, FOXE1, RNF122, TLX1, TBL1Y, PRAMEF12, HKDC1, PAPPA2, GRM8, SPRING1, IFNA10, NOX3, MYOC, PID1, OLFM1, ADM2, CHRM3, HOXA2, SYNE1, PRMT7, SGPP2, ZMIZ1,
TBX4, GNRHR, TFDP3, KRT38, TLX2, PRDM11, PAPOLB, GFM1, ZNF287, NEUROD1, SLC17A6, DOK3, UPK2, F13B, OR2H1, ZNF701, ITGA8, NKX2-1, BTNL2, KCNQ3, CNTNAP2, NOPCHAP1, MTMR7, ZFP91, SCG3,
NLK, MAGEB3, OR2B6, ATP8B3, PPP4R4, DNAJB14, SLC26A1, LRRTM2, PAX4, ACRV1, E2F2, NALF2, CD207, PCDHGB5, DIPK2B, AGRP, UPK3A, PLA2G2E, CBARP, LOC124903372, DCAF4, CACNA1E, AMELY, CRYBA2, GPR32,
P2RX3, CFAP68, BCAN, OR11A1, OR1D2, SBDS, GJA9, PITPNM3, HS3ST2, CCDC40, ST8SIA5, LRIG3, LRP1B, HCRT, KCNA4, PLXNC1, ASIC4, GLP1R, LAIR1, MARCHF1, ERBB4, HPR, SLC35A1, HAPLN1, ALPK1,
SPO11, NR6A1, PRDM13, FGF6, HS6ST1, ADGRB2, ADTRP, PGRMC2, PKLR, VCPIP1, ZNF613, PCDHA2, CCDC144A, ARR3, ZCCHC4, ATP6V0A1, TRPC3, HTR1A, SPIN2A, FUT9, LRRTM4, PLXNB1, ZNF492, GUCA2A, AJAP1,
CCT8L2, EVC, ZNF175, OPN1MW3, NSUN7, PLCB1, LILRB5, PTPRJ, GRIA4, ABHD18, HOXC11, ZNF132, RUNDC3A, EDN2, KCNJ13, ZSCAN18, SYN2, GK2, AFF3, ZNF253, SPAG4, SNX13, RARA, KLHL35, PLCB2

Decreased expression (705):
RNF167, PFN1, HMG20B, KRT14, TKT, GDF15, TSPAN4, MSN, COTL1, TNIP1, MT2A, ZNF106, MSMO1, STUB1, ATP6V0B, BAG3, DDIT4, APOO, TUFM, TUBB6, CTDNEP1, GRN, MT1X, SGK1, TRIP10,
TUBA4A, KIF14, POLR2I, C1QBP, MXRA7, ETFB, NPDC1, MRPS16, SDHB, EMC6, CLTC, ACOT9, VAT1, C2CD5, PLK1, CD81, HSD17B10, ATP5MC3, UQCR10, ANXA2, FABP5, CLPP, JPT1, LDHD, ARFIP2,
CDC25B, TSPAN3, LETMD1, TIMM9, AKR7A2, GRINA, PUF60, CYCS, OXA1L, IST1, ANXA3, CDK4, NSDHL, AKT1, SERPINB4, RAB5IF, FASTKD5, LDHB, TMPRSS11D, NISCH, PHLDA2, HDAC1, TARBP1, HSPB1, NFKBIA,
STOM, CAPNS1, CCNB1, PAFAH1B3, PGAM4, ZDHHC6, RHOG, CMC2, PYGB, PCNA, DLST, SLC25A11, SAA2, NDUFS3, FSTL1, NDUFB11, UBE2S, SCAMP4, HSPD1, RHCG, TBCB, VWF, HSPE1, LAPTM4A, PRDX1,
LAP3, CIAO2B, MTHFD1, ARPC1B, PGM1, PCBD1, DHRS7, IGFBP4, ETHE1, BZW1, COPB1, TMX2, CS, LOC127933115, VPS4A, ALDH9A1, SYNGR2, GSTP1, NDUFS8, COX8A, AKR1A1, LINC02762, TRIM28, CXCL1, ATG9A,
LAMTOR5, IMP4, EHD4, RNF130, GFUS, NME2, CCNB2, ATP6V0C, UBAP1, MRPS22, HLA-E, BLVRB, DNAJB1, CD44, ADI1, POLR2G, COQ9, PLIN3, GNAI2, CTSH, PROM1, ABCF3, TCERG1, CDC42BPB, DHTKD1,
ATP5PD, TWF2, NTAQ1, NHERF1, VAMP8, MRPL16, PITPNM1, ATP5F1B, PTOV1, LOC112694756, VPS28, UBE3C, CTSC, GOLM1, RPL36, FBXO46, ARPP19, ADRA2A, MKNK2, BLCAP, MYDGF, PLOD1, MRPL12, PSME1, MICALL1,
SF3A2, HNRNPF, TBC1D8, DCTD, SERPINB3, CXCL13, CDC45, FGD1, OSBPL1A, MTDH, NXN, SLC25A36, PARP1, SUN2, MYC, ALDH1A3, RBM4, FHL2, GNG5, UQCR11, DHCR24, PYGL, TYK2, ATP5F1A, RNPEP,
LYPLA1, EXD2, TIMM13, SLC19A2, CTNND1, NPLOC4, SERPINB6, PHB2, LAMB1, ADSL, LAPTM4B, ORMDL2, ZDHHC7, MDH1, ARL10, EPHB4, MITF, STXBP2, MGLL, TSPO, CD151, EPHA2, VDAC1, STOML2, KARS1,
ESYT1, TALDO1, GYS1, JMJD6, MT1G, CIB1, SAV1, MRPS2, PPP1CA, NHP2, LCN2, MSRA, COX5A, CARM1, IDI1, SIGIRR, SDCBP, PTDSS1, MPDU1, EMC3, FNBP4, GCSH, B2M, LAMTOR2, TECR,
MICAL1, IARS2, NDUFS2, G0S2, DDTL, ALDH3B1, UQCRC1, SH3D19, HAUS4, SPRY2, PLOD3, LRP5, POLR3K, CD82, SSR2, IMPDH2, ATP6V0E1, EIF4A3, VTA1, NDUFB5, MIS12, PARN, ATP6V1H, ATOX1, CEBPA,
MTX2, RNF187, EPHX1, PSIP1, TTLL12, COX7B, GFPT1, DYNLRB1, EIF2B2, TFDP1, NPC2, NUP93, ATP5F1D, SF3B5, GNAS, PSMG1, RTRAF, LAMB3, SRMS, PSMD8, SYPL1, NFE2L1, MT1H, QARS1, PNKP,
WBP2, EIF5, FBRS, MRPL23, POLD4, NOP10, VTI1B, DERL2, CKB, ACTN4, ILK, ATP6V1E1, TAX1BP3, PRPSAP1, ERCC3, MRPL58, HRAS, PMF1-BGLAP, SEC13, SRSF2, TBC1D10B, COX6B1, HAT1, NUP85, PLAT,
P4HA2, OAZ1, FOXC1, DDB2, CXCL12, WDR82, DNAJC12, TMEM147, NPIPB5, MT1E, PPP1R11, ANO10, ACO2, FAM53C, IMPA1, MRPS7, USF2, CAV1, PACSIN2, FSCN1, STN1, ZNF281, HADHB, TPM4, DENND2B,
RHOA, SDHC, COPZ1, RPL13A, ZNF580, RPS10, PI3, RPS9, SMARCD2, IMMT, RABGGTA, NR2F6, NDUFV1, CRK, RRAS2, PPA1, TTC19, UQCRH, HSPBP1, TMEM258, NANS, TGFBR2, SLC35D2, RFC4, ARF4,
CXCL8, AHCY, SLC25A5, COCH, LARP1, LMO2, TSG101, MAP2K1, FPGS, ADORA2B, AMZ2, TMED10, TOM1L1, RPL18A, MEX3D, MTCH2, CCNI, CSK, GABARAP, NCOA4, UTP6, AGTPBP1, SLBP, PTMA, USP9X,
PSMB6, NOL9, AXIN1, GRPEL1, NNT, MKRN2, SUCLG2, TEX264, KRT6A, SEC61A1, POLR2H, RPS13, LSM8, SFRP1, ANXA8L1, RPL36AL, TBC1D16, UBB, ECH1, SF3A1, POLR2L, F3, LRRC59, ECHS1, SLC25A46,
DUS1L, MRPL18, RAB1B, TXN2, PYCR1, THAP11, BCKDHA, ATP6AP1, HDAC2, GMPPB, SLC25A3, JADE1, BABAM2, CYB5R3, LY6E, RAD23B, ACTN1, EIF3I, KIFC1, UBE2NL, BLMH, CNDP2, NDUFA3, SREBF1, SLC25A6,
RUVBL1, ASDURF, RNASE7, IRAK1, SRPRB, S100A14, B4GAT1, ARPC3, RAC2, SETD5, TOPBP1, CAP1, PDHA1, VPS37C, ISOC2, SEC61G, PITX1, DCP1A, RPS4X, POGLUT1, UNC13B, HIGD1A, FKBP1C, SGTA, EMC8,
MAN2B1, SERPINB1, RPL9, EXOSC8, PRMT1, BST2, MAP2K2, S100A9, BCKDK, CDKN1C, DSG3, TIMM23, EEF2, SLC35B1, PTPRK, FOXO1, SRPX, SLIRP, LOC128966597, RPLP1, SHOC2, CUEDC2, MTUS1, SH3BP4, COX4I1,
CDA, MICU2, STMN1, KYAT3, SPAG7, PDIA3, SNX24, NAP1L4, TPCN1, KRT17, SLC39A1, PPP1CC, PABPC3, PSMB2, RPL12, ZCCHC24, CRNN, RPL23A, MRPL4, CLEC11A, RPS27A, MVP, CABIN1, MAIP1, DHRS3,
NPR2, PNPLA2, COX10, RPL7, USP13, WDR12, ACSL1, S100A12, NPY, RPL7A, ASAP1, KIF2C, MRPL34, TM9SF2, PPP2R1A, PIGH, S100A2, PSMB7, TPT1, RCE1, RPS24, TRAPPC3, HYAL2, ATAD2, RPS15A,
DHRS9, CNIH1, ACIN1, MYO5C, WDR45B, ACSF2, RPS18, CALR, DLGAP5, KRT6B, PTBP1, TOMM20, INPP5E, SNRPA, RAB38, KIF20A, ATP11B, PITPNC1, ELAVL1, TFB2M, CH25H, APEX1, HDHD5, NCAPG2, PRPS2,
ARPC5L, LDHA, CHORDC1, USP36, G6PC3, ATF4, MRPL17, NCOA6, NME7, AHSA1, HSP90AA1, PSMD2, OLA1, UFM1, MAOA, IARS1, AUP1, PLTP, ZNF185, NOP56, S100A4, MARK4, S100A11, RAB13, LGALS3BP,
ATP6V0D1, RPLP0, NME1, MB, TSPAN1, TRIOBP, LRP10, PABPC1, KRT4, RPL30, OCEL1, RPS16, SPTLC1, MT1F, EMID1, CIAPIN1, FZD6, NIP7, UBC, PRSS3, EIF3D, PPP2CA, TPST1, OXLD1, NPM1,
PFKM, LHFPL6, FOSL1, SCML1, AP2S1, MAP4K4, AQP3, POMP, VAMP3, RPL26L1, TARBP2, SCAP, CAPZB, CTDSP1, SDR39U1, MMADHC, EIF3CL, JOSD1, DHX40, CD83, PDHB, ZNF706, TCN1, PITPNB, PRAF2,
NDUFA1, MAPK13, FJX1, FLNA, NOLC1, EEF1A1, AKIP1, TLCD3A, CFAP20, CTSB, ACTR10, SEMA3B, HSBP1, PES1, UBE2M, CAV2, CDK7, NDUFA10, CDC123, HSPA4L, EEIG1, TSTD1, CASC3, ACTMAP, GOLT1A,
CHCHD2, KRT5, MPZL1, FABP4, MYL12B, RPL41, LRPPRC, PTTG1, NUDC, UNC93B1, PSMB1, WASF2, RETREG3, PER1, LAMA5, LYSET, NINJ1, RBM42, NR2F2, CASK, KANSL2, RPL37, ATP1B1, UNC119B, TRIP6,
LIMA1, TFCP2L1, PSME2, JPT2, CX3CL1
